CPC014 HA1E 6H-hy-70061-10.0
Homo sapiens, Enrichr library LINCS L1000 Chem Pert

Set type: genes differentially expressed after treatment with a drug or compound
Resource: https://clue.io/

Up-regulated or higher (53):
- ACTG1 (actin gamma 1)
- ADH5 (alcohol dehydrogenase 5 (class III), chi polypeptide)
- AFF1 (ALF transcription elongation factor 1)
- ALX3 (ALX homeobox 3)
- AP3S2 (adaptor related protein complex 3 subunit sigma 2)
- APOE (apolipoprotein E)
- ASRGL1 (asparaginase and isoaspartyl peptidase 1)
- ATP6V0C (ATPase H+ transporting V0 subunit c)
- C1QB (complement C1q B chain)
- C2CD5 (C2 calcium dependent domain containing 5)
- C5 (complement C5)
- CA4 (carbonic anhydrase 4)
- CCR9 (C-C motif chemokine receptor 9)
- CD7 (CD7 molecule)
- CDH3 (cadherin 3)
- CEP76 (centrosomal protein 76)
- CHML (CHM like Rab escort protein)
- CIB2 (calcium and integrin binding family member 2)
- DBH (dopamine beta-hydroxylase)
- DIAPH1 (diaphanous related formin 1)
- DPF2 (double PHD fingers 2)
- FAIM (Fas apoptotic inhibitory molecule)
- FAM149B1 (family with sequence similarity 149 member B1)
- FOXC2 (forkhead box C2)
- HDAC6 (histone deacetylase 6)
- HNRNPD (heterogeneous nuclear ribonucleoprotein D)
- HSD17B11 (hydroxysteroid 17-beta dehydrogenase 11)
- IGFBP1 (insulin like growth factor binding protein 1)
- ITFG2 (integrin alpha FG-GAP repeat containing 2)
- KCNN4 (potassium calcium-activated channel subfamily N member 4)
- KCTD14 (potassium channel tetramerization domain containing 14)
- L1CAM (L1 cell adhesion molecule)
- L1TD1 (LINE1 type transposase domain containing 1)
- LGR5 (leucine rich repeat containing G protein-coupled receptor 5)
- MGRN1 (mahogunin ring finger 1)
- MNAT1 (MNAT1 component of CDK activating kinase)
- MTHFD2 (methylenetetrahydrofolate dehydrogenase (NADP+ dependent) 2, methenyltetrahydrofolate cyclohydrolase)
- NOTCH1 (notch receptor 1)
- NPEPL1 (aminopeptidase like 1)
- NRXN2 (neurexin 2)
- NUBP2 (NUBP iron-sulfur cluster assembly factor 2, cytosolic)
- PIN1P1 (peptidylprolyl cis/trans isomerase, NIMA-interacting 1 pseudogene 1)
- PLSCR2 (phospholipid scramblase 2)
- PTK2B (protein tyrosine kinase 2 beta)
- RAD50 (RAD50 double strand break repair protein)
- REEP4 (receptor accessory protein 4)
- SLC29A1 (solute carrier family 29 member 1 (Augustine blood group))
- SNCA (synuclein alpha)
- SRCAP (Snf2 related CREBBP activator protein)
- TRIM13 (tripartite motif containing 13)
- UBE2C (ubiquitin conjugating enzyme E2 C)
- UTP14A (UTP14A small subunit processome component)
- ZC3H7B (zinc finger CCCH-type containing 7B)

Down-regulated or lower (42):
- ABCC6 (ATP binding cassette subfamily C member 6)
- ABCE1 (ATP binding cassette subfamily E member 1)
- ACOX1 (acyl-CoA oxidase 1)
- AGPAT3 (1-acylglycerol-3-phosphate O-acyltransferase 3)
- AKAP13 (A-kinase anchoring protein 13)
- ALDOA (aldolase, fructose-bisphosphate A)
- ANGPT2 (angiopoietin 2)
- AOX1 (aldehyde oxidase 1)
- API5 (apoptosis inhibitor 5)
- APOE (apolipoprotein E)
- ARID3B (AT-rich interaction domain 3B)
- ARIH1 (ariadne RBR E3 ubiquitin protein ligase 1)
- ATF7IP (activating transcription factor 7 interacting protein)
- ATP8B2 (ATPase phospholipid transporting 8B2)
- ATXN2L (ataxin 2 like)
- BZW1 (basic leucine zipper and W2 domains 1)
- CALM1 (calmodulin 1)
- CDC6 (cell division cycle 6)
- CLEC1B (C-type lectin domain family 1 member B)
- COLGALT2 (collagen beta(1-O)galactosyltransferase 2)
- CYP4A11 (cytochrome P450 family 4 subfamily A member 11)
- DDR1 (discoidin domain receptor tyrosine kinase 1)
- DDX11 (DEAD/H-box helicase 11)
- DPY19L2P2 (DPY19L2 pseudogene 2)
- ETF1 (eukaryotic translation termination factor 1)
- FDFT1 (farnesyl-diphosphate farnesyltransferase 1)
- FEV (FEV transcription factor, ETS family member)
- FLT1 (fms related receptor tyrosine kinase 1)
- GGTLC1 (gamma-glutamyltransferase light chain 1)
- IDS (iduronate 2-sulfatase)
- IFT81 (intraflagellar transport 81)
- IL13RA1 (interleukin 13 receptor subunit alpha 1)
- ITSN1 (intersectin 1)
- KDSR (3-ketodihydrosphingosine reductase)
- LPCAT4 (lysophosphatidylcholine acyltransferase 4)
- LYRM1 (LYR motif containing 1)
- SLITRK2 (SLIT and NTRK like family member 2)
- TERF2IP (TERF2 interacting protein)
- ZNF783 (zinc finger protein 783)
- ZNF79 (zinc finger protein 79)
- ZNHIT2 (zinc finger HIT-type containing 2)
- ZNHIT6 (zinc finger HIT-type containing 6)
